Organism: Homo sapiens
Source: Harmonizome dataset Tahoe Therapeutics Tahoe 100M Perturbation Atlas
Set type: drug perturbation
Association: gene-drug perturbation associations by differential expression of gene following drug perturbation
Measurement: gene expression by RNA-seq

Increased expression (100):
PLCB1, HMGA1, VCL, SAMD4A, PDLIM5, APOA2, TMSB10, ASPH, DCBLD2, ZBTB20, ATXN1, IMMP2L, KYNU, DOCK4, LPP, FRMD5, MARCKS, PITPNC1, GBE1, ITCH, ITGAV, POTEF, PAWR, AGAP1, NABP1,
PDE4D, FAM107B, LIMS1, DST, PTCHD4, RAD51B, CAMK2N1, CPEB4, CYB5R3, IBTK, ANKRD1, ACTN4, SH3RF1, SOX5, APLP2, PTPRK, ACTN1, LMO7, SERPINA1, P4HB, ASAP1, MED13, TLE4, EXT1, CRIM1,
ITPR2, USP34, SRGAP1, ZNF644, PCNX4, EXOC4, SERPINA3, ARHGEF28, RASAL2, CBFA2T2, SLC7A1, FKTN, CEMIP2, FNIP1, SEMA3C, VCAN, S100A9, SPRED2, GRB10, BCL2L1, CAPRIN2, STXBP4, KIAA1217, ANKRD17, ATP2A2,
IFI27, BRD2, VTI1A, ZNF638, PTPRN2, C6orf62, ZSWIM6, KDM4C, REV3L, SLC20A2, AKAP9, PDGFC, LRRTM4, LCOR, PFN1, DSCAM, HSPG2, TTC3, RBCK1, SMURF2, HERC4, PMM2, ACTR3, CHD9, GPAM

Decreased expression (100):
FN1, ERRFI1, SERPINE1, APOB, GPC3, SPTBN1, ELL2, ENO1, TF, HSP90AB1, PEG3, DSPP, PLOD2, HSP90B1, FBF1, HSPD1, IGFBP1, CP, AHSG, A2M, PTTG1IP, HSPA5, C3, AKAP12, TRIM26,
CCL20, ACSL4, ITGA2, KDM3A, FNDC3B, ATP1B1, EIF3A, SOD2, BHLHE40, SCD, GAPDH, TM4SF1, CANX, HSP90AA1, ROBO1, DDIT4, BNIP3, TNFAIP3, SDC4, ITIH2, WDR45B, CFB, RERE, RBM39, NEDD9,
RPS27A, P4HA1, DLC1, RAI14, JMJD1C, ARL6IP1, EML4, PTP4A1, SORL1, DNAJB1, RACK1, ITGB1, RPL37A, KIF5B, ERO1A, RPS8, RPS6, NPM1, RPLP1, RPS24, HSPH1, UBC, DTNA, HNRNPU, EEF2,
EPAS1, RPS3, MTSS1, MAN1A1, KLF6, MATR3, RSL1D1, TFRC, GPC6, SELENOP, QKI, MAP4K4, TPT1, NEDD4L, RRBP1, TNFSF14, IER3, TCIM, LDHA, AMBP, GCC2, LOC112694756, IL1RAP, NPAS2, PTMA

Gene set: Aliskiren_HepG2/C3A
Aliskiren perturbation in HepG2/C3A cell line (Tahoe Therapeutics)
